Organism: Homo sapiens
Source: Enrichr library HDSigDB Human 2021
Set type: gene signatures collected for Huntington's disease research
Resource: https://www.hdinhd.org/

Genes (113):
- KDM5C (lysine demethylase 5C)
- CYP4A22 (cytochrome P450 family 4 subfamily A member 22)
- PYHIN1 (pyrin and HIN domain family member 1)
- SERPINA1 (serpin family A member 1)
- RBMX (RNA binding motif protein X-linked)
- SRRM2 (serine/arginine repetitive matrix 2)
- SLC8A1 (solute carrier family 8 member A1)
- TPT1 (tumor protein, translationally-controlled 1)
- IFNA14 (interferon alpha 14)
- ZEB1 (zinc finger E-box binding homeobox 1)
- CREB1 (cAMP responsive element binding protein 1)
- POLR2A (RNA polymerase II subunit A)
- SYNPR (synaptoporin)
- GCNT2 (glucosaminyl (N-acetyl) transferase 2 (I blood group))
- ARMCX2 (armadillo repeat containing X-linked 2)
- SEC16B (SEC16 homolog B, endoplasmic reticulum export factor)
- HNRNPDL (heterogeneous nuclear ribonucleoprotein D like)
- CCN4 (cellular communication network factor 4)
- KCNAB3 (potassium voltage-gated channel subfamily A regulatory beta subunit 3)
- ACTB (actin beta)
- RB1 (RB transcriptional corepressor 1)
- F2R (coagulation factor II thrombin receptor)
- TRIM27 (tripartite motif containing 27)
- MAX (MYC associated transcriptional regulator X)
- ASPM (assembly factor for spindle microtubules)
- MTMR2 (myotubularin related protein 2)
- IFNA6 (interferon alpha 6)
- IL31RA (interleukin 31 receptor A)
- NNT (nicotinamide nucleotide transhydrogenase)
- SSR1 (signal sequence receptor subunit 1)
- ACSL4 (acyl-CoA synthetase long chain family member 4)
- SF3A2 (splicing factor 3a subunit 2)
- SCPEP1 (serine carboxypeptidase 1)
- CLEC7A (C-type lectin domain containing 7A)
- IFNA17 (interferon alpha 17)
- KRTAP5-10 (keratin associated protein 5-10)
- KDM5D (lysine demethylase 5D)
- STAM2 (signal transducing adaptor molecule 2)
- IFNA4 (interferon alpha 4)
- HSD3B2 (hydroxy-delta-5-steroid dehydrogenase, 3 beta- and steroid delta-isomerase 2)
- ITGB1 (integrin subunit beta 1)
- CORO1C (coronin 1C)
- XIST (X inactive specific transcript)
- MARK4 (microtubule affinity regulating kinase 4)
- GIGYF2 (GRB10 interacting GYF protein 2)
- SNCB (synuclein beta)
- ARL14EP (ARF like GTPase 14 effector protein)
- TPBG (trophoblast glycoprotein)
- SLC2A2 (solute carrier family 2 member 2)
- OOSP1 (oocyte secreted protein 1)
- MNDA (myeloid cell nuclear differentiation antigen)
- SLC5A7 (solute carrier family 5 member 7)
- PCDHB1 (protocadherin beta 1)
- AIF1L (allograft inflammatory factor 1 like)
- MARK2 (microtubule affinity regulating kinase 2)
- CDYL (chromodomain Y like)
- FIGNL1 (fidgetin like 1)
- ADGRE1 (adhesion G protein-coupled receptor E1)
- CD209 (CD209 molecule)
- CCRL2 (C-C motif chemokine receptor like 2)
- CLASP2 (cytoplasmic linker associated protein 2)
- IFNA5 (interferon alpha 5)
- TUBB4B (tubulin beta 4B class IVb)
- FKBP11 (FKBP prolyl isomerase 11)
- SERPINA6 (serpin family A member 6)
- NFYA (nuclear transcription factor Y subunit alpha)
- CYP4A11 (cytochrome P450 family 4 subfamily A member 11)
- ALDH2 (aldehyde dehydrogenase 2 family member)
- GNAI3 (G protein subunit alpha i3)
- NDN (necdin, MAGE family member)
- IFNA1 (interferon alpha 1)
- CIDEA (cell death inducing DFFA like effector a)
- ANKRD49 (ankyrin repeat domain 49)
- ELAVL2 (ELAV like RNA binding protein 2)
- ATXN10 (ataxin 10)
- SLCO1A2 (solute carrier organic anion transporter family member 1A2)
- TPM3 (tropomyosin 3)
- KRTAP5-2 (keratin associated protein 5-2)
- IFNA21 (interferon alpha 21)
- IFNA13 (interferon alpha 13)
- IFNA16 (interferon alpha 16)
- TUBB2A (tubulin beta 2A class IIa)
- CES4A (carboxylesterase 4A)
- ACOT6 (acyl-CoA thioesterase 6)
- IFNA8 (interferon alpha 8)
- KRTAP5-7 (keratin associated protein 5-7)
- MEG8 (maternally expressed 8, small nucleolar RNA host gene)
- NFIA (nuclear factor I A)
- ENPEP (glutamyl aminopeptidase)
- TCL1B (TCL1 family AKT coactivator B)
- IFNA2 (interferon alpha 2)
- UROC1 (urocanate hydratase 1)
- CPA3 (carboxypeptidase A3)
- CASR (calcium sensing receptor)
- HNRNPR (heterogeneous nuclear ribonucleoprotein R)
- TMEM59 (transmembrane protein 59)
- MARCKS (myristoylated alanine rich protein kinase C substrate)
- SPOCK1 (SPARC (osteonectin), cwcv and kazal like domains proteoglycan 1)
- ATN1 (atrophin 1)
- MPEG1 (macrophage expressed 1)
- CMTR2 (cap methyltransferase 2)
- SLAMF6 (SLAM family member 6)
- SLC7A4 (solute carrier family 7 member 4)
- E2F8 (E2F transcription factor 8)
- HSD3B1 (hydroxy-delta-5-steroid dehydrogenase, 3 beta- and steroid delta-isomerase 1)
- CELF2 (CUGBP Elav-like family member 2)
- TPT1P8 (TPT1 pseudogene 8)
- PVT1 (Pvt1 oncogene)
- AXL (AXL receptor tyrosine kinase)
- IFNA10 (interferon alpha 10)
- IFNA7 (interferon alpha 7)
- SYP (synaptophysin)
- C3AR1 (complement C3a receptor 1)

Gene set: Genes Up-Regulated In Expression In Cerebellum Of 11 Wk SCA1 Spinocerebellar Ataxia 1 Mice GSE2867
Study: GSE2867
